Organism: Homo sapiens
Source: Harmonizome dataset Carcinogenome Chemical Perturbation Carcinogenicity Signatures
Set type: small molecule perturbation
Association: gene-small molecule perturbation associations by differential expression of gene following small molecule perturbation
Measurement: gene expression by L1000 assay

Increased expression (17):
PPARG, SLC37A4, ABHD4, GARRE1, AGL, NOSIP, PCNT, METRN, CENPE, PIAS3, LPL, PCBP1, PPP1R1A, TMPRSS11D, EMC6, S100A10, ACIN1

Decreased expression (62):
NT5DC2, MSMO1, TM9SF3, PCNA, BAG3, GTPBP8, ADH5, HMGCS1, DSG2, PRPF4, SNX7, MAPKAPK3, HS2ST1, BAD, SMC1A, CNTN1, BASP1, DROSHA, POLG2, FOS, EXOC3, ACAA1, DNAJA3, GDF15, CCT5,
CYP24A1, SLC44A1, ZNF623, COL16A1, TMEM267, ROBO1, NARS1, DKK1, RTCA, PANK2, PLA2G12A, AQP4, TASP1, ZBED2, ZNF7, PAIP1, INSL4, ZNF671, SLC12A7, ZNF304, WDR73, ZNF721, MLH1, SPATA7, HSPBAP1,
ARSL, DYNC1LI1, LIFR, TIMCC, HSPA6, KLK5, NME6, QTRT2, SPAG1, SOX12, FBXL7, SLC20A2

Set: CRCGN017_MCF10A.WT.HP_24H:M12
styrene 10.98 um perturbation at 24 h in MCF10A.WT.HP (Carcinogenome)
